Organism: Homo sapiens
Source: Enrichr library RNAseq Automatic GEO Signatures Human
Set type: genes differentially expressed between conditions of a GEO RNA-seq study

Up-regulated or higher (250):
ZNF367, KBTBD8, KLHL8, HIPK3, FKBPL, BAMBI, OTUD4, ISG20L2, MAFK, DNTTIP2, FOXF2, ELOA, UTP3, RP11-20I23.1, MSL1, PLAGL2, YWHAH, ID1, IFIT5, GEMIN4, ATXN1L, XBP1, ARL4D, POU4F1, BTG3,
MIER3, SALL1, TACC1, MACIR, RBM12, PIM3, RPL23AP84, PRRG4, POP7, PDXP, BTG2, LRIG3, IRF2BP2, YTHDF2, CDC6, PIP5K1A, KCNJ8, ZNF275, RASGEF1B, OLIG2, RGS16, PHKA1P1, PITX1, NUP153, ZFP36L1,
SCO2, TFAP2A, HSPA8, CDX2, ZBTB7A, SIX1, NANP, OBI1, FIGNL1, HLX, TRAF4, BYSL, HNRNPAB, CDK5R1, CBX4, FZD7, E2F2, SEPHS2, MAD2L1BP, FBXO28, CSF1, BAG5, AXIN2, BMS1P17, POLR1G,
GATA3, CDC25A, MRPL17, SPRTN, ZIC5, GATA2, HDIP1, AEN, ALDH1B1, RPP38, HOXD9, ID2, ENC1, CBX6, AMOTL2, KCTD6, SLC25A25, ANKRD40, EIF5A2, IRF2BPL, LRFN1, RAB43, RHOU, FGF2, BCL9,
IVNS1ABP, PELO, NAB2, ZFP91, PHF13, CCNE1, YOD1, EPHA2, YRDC, ZNF263, MSH6, HOXD10, YTHDF1, PTS, HIF1A, KBTBD6, MSX2, ZNF281, ZNF576, VEGFA, URB2, RRS1, SLITRK5, CD55, PHLDA2,
ZC3HAV1, FASTKD5, ADM, KTI12, NXT1, ADNP2, TAF5L, DLX1, TMEM265, AC009022.1, CDC42EP1, RGMA, PPRC1, BRIX1, PPP1R15B, HOXD11, ZNF668, FEM1A, SRSF7, SMAD7, ITPRIPL2, AMER1, DUSP7, ARL4C, PRMT2IP,
BAG3, CDCA4, DUSP1, OSGIN2, RNF4, SLC20A1, BRPF1, B4GALT5, RRP7BP, FJX1, TENT5A, AMD1, UBQLN2, DDX3X, FOXF1, SLC25A28, CSRNP1, UHMK1, RNF145, CEBPG, TIPARP, E2F8, ZBED5, TIPIN, FEN1,
TOB2, SDE2, DYNLL1, SOX9, SLC30A1, ZBTB18, HSFX2, SALL2, ID3, SF3B4, GATA6, FOXA1, CDKN1A, BICD2, ZNF296, SINHCAF, ZCCHC3, KLF16, TSKU, TBX2, KCNJ12, ZNF620, HOXB2, LGALSL, RPP25,
RNF11, PABPC4L, ZBTB2, SRF, TRMT10C, MIDN, BCL2L11, ZFP36L2, PLD6, SOX12, HOXD13, RELT, SERTAD3, ZNF280B, ZFTA, PHF23, DLX2, ZNF672, SPRY1, SIX4, TSPYL1, SKIL, USP1, TUB, DUSP2,
RBMXL1, SERTAD2, CCND1, SMAD6, RND3, DYRK2, ZNF48, ITPRIPL1, AP5B1, DEGS1, ITGB1P1, DCLRE1B, MARS2, INTS5, DACT1, UTP15, EXO1, NIP7, TMEM64, MAT2A, RP11-618P17.4, MSMO1, NKX2-5, GCC1, DDIT4

Down-regulated or lower (250):
AC240274.1, ACACB, ADAMTS1, AGPAT4, AL161905.1, AMOT, ANKS3, AP2A1, ARC, ARFRP1, ARHGEF39, ARL17B, ARL6IP1, ARMC10P1, ARPIN-AP3S2, ARRDC3, ARRDC4, ATF3, ATF4, AURKA, AURKB, BAG6, BIRC5, BORA, BRD2,
BRD8, BRF2, BTG1, BUB1B, C11orf71, C19orf48P, CANX, CCDC93, CCNB1, CCNB1IP1, CCNF, CCNG2, CCNT1, CDCA2, CDCA3, CDCA8, CDKN1B, CDKN2AIP, CENPA, CENPE, CENPF, CEP72, CH17-385C13.2, CHMP1B, CIRBP,
CIT, CKAP2L, CKS2, CLK1, COX19, CREBRF, CYTH3, DBT, DDIT3, DEPDC1, DLGAP5, ECE1, EEF1A1, EEF1A2, EEF2, EGR1, EIF4A2, EIF4B, EPS15L1, ESPL1, FAM13B, FAM53B, FASN, FLNA, FLNB,
FRAT1, GADD45B, GLG1, GON4L, GPI, GSK3B, GTF2IP20, GTF2IP4, H1-0, H1-2, H2AC18, H2AC25, H2AC6, H2AX, H2BC11, H2BC12, H2BC12L, H2BC21, H2BC26, H2BC5, H2BC6, H3C10, H3C14, H3C15, H4C14,
H4C15, H4C9, HBP1, HJURP, HMGB2, HMMR, HNRNPA1, HOXA5, HOXA6, HS6ST2, HSP90B1, HSPA5, IBA57, IFIT2, IFRD1, IGF2R, ING4, INO80, ISY1-RAB43, JUN, KANSL1, KANSL3, KIF11, KIF15, KIF20A,
KIF23, KIF2C, KLF6, KLHL24, KPNA4, LETMD1, LNP1, LPIN1, LRIG2, LRPPRC, MAN1A1, MKI67, MRPS31P5, MTOR, MXD1, MYC, MYH10, MYH9, NBAS, NBPF10, NBPF12, NBPF26, NCAPD2, NDC80, NFIA,
ODF2, ORC5, PABPC1, PARS2, PCNX2, PDPR, PDS5B, PHF20, PHF21A, PIF1, PKP4, PLK1, PNRC1, PNRC2, POU2F1, PPP1R10, PPP1R15A, PRKCSH, PRKDC, PSRC1, PUM1, R3HCC1L, RAB3GAP2, RABGGTB, RACGAP1,
RASSF1, RBM33, RETREG3, RGPD5, RHOB, RP1-34B20.21, RP11-206L10.2, RPL22L1, RPL23AP60, RPL4, RPS6KC1, RSF1, RUMY1, RUMY2, RUMY4, SACK1D, SAT1, SEL1L, SFMBT2, SFPQ, SIK3, SLC44A5, SLX4IP, SMARCA4, SMARCC1,
SMG1P1, SMG1P2, SMG1P3, SMG6, SMG9, SNAI2, SNHG32, SNX29, SOX4, SPECC1L, SPEN, SPTAN1, SUMF2, SUN2, TAF1, TCEANC2, TCF7L2, THAP9, TICRR, TIGD7, TMEM101, TMEM131L, TMEM242, TMEM260, TNKS,
TOP2A, TPX2, TRAF2, TRIM4, TRIM59, TSC22D3, TTC17, TTK, TXNIP, UBALD2, UBR4, UPF3B, VIM, WASF2, YEATS2, ZFAND3, ZFP41, ZKSCAN1, ZNF19, ZNF197, ZNF391, ZNF521, ZNF623, ZNF627, ZNF875

Gene set: Larp1 Mrnp Mtorc1 Stimulate GSE59599 1
Study: GSE59599
